Organism: Homo sapiens
Source: Enrichr library LINCS L1000 CRISPR KO Consensus Sigs
Set type: genes differentially expressed after knockdown, knockout, mutation or overexpression of the named gene
Resource: https://maayanlab.cloud/sigcom-lincs/#/Download

Up-regulated or higher (245):
AAGAB, ABHD17A, ABHD2, ACSM3, ADARB1, AKAP8, AKR7A2, AMD1, AMIGO2, ANKRD27, ANP32E, ANXA6, APMAP, APOC1, ATP11B, ATP13A3, AUTS2, BASP1, BCHE, BCL11A, BCL2, BIN2, BIRC5, CA12, CACNA2D2,
CAMP, CCDC47, CCNB2, CCND1, CCNF, CD84, CDC42EP3, CDC7, CDK8, CEP55, CEP70, CHAC1, CHST2, CKAP4, CNNM3, COL9A2, CSF3R, CSK, CSTA, CTBP1, CTDNEP1, DACH1, DDAH1, DEK, DENND4B,
DGCR8, DGKZ, DHFR, DIRAS3, DLGAP4, DLK1, DNAJA3, DNMT1, DPYD, DSP, EFHD2, EFNB2, ELOVL6, ENC1, EPHA4, EXPH5, FADS2, FBN2, FBXW2, FCER1A, FGFR3, FKBP10, FLG, FPR1, FST,
FSTL1, G6PD, GALNT1, GATAD2A, GBE1, GINS1, GNG10, GPSM2, HAS2, HDAC1, HIRA, HMGN4, HS2ST1, HSDL2, HTRA1, IDH2, IKZF1, IL13RA2, IMPA2, INTS3, ITGA8, KANK1, KCTD14, KDM5D, KIF20A,
KIF4A, KIT, KRAS, KRT14, KRT16, KRT5, LBR, LCN2, LGALS1, LILRA2, LMNB1, LMNB2, LOXL1, LTBP1, LTBP3, LTF, LYN, MAD2L1, MAGED1, MBOAT7, MCM2, MCM6, MEIS2, MLC1, MMP7,
MTCL1, MYBL1, NDRG3, NELFB, NFIC, NKX3-1, NMU, NR1D2, NRIP3, NSMF, NUCKS1, NUSAP1, P3H2, PAN2, PCOLCE2, PCP4, PDIA3, PDLIM7, PDPK1, PENK, PHACTR2, PHC2, PHKA1, PHYH, PKM,
PKP1, PLBD1, PLCB3, PLPP3, POLE3, POLR2L, PPM1H, PPP1R3C, PROM1, PRR16, PRUNE2, PSRC1, PTBP1, PTK2B, PTP4A2, PTPA, PTX3, PXMP4, RAB27A, RACGAP1, RAD23B, RANBP1, RBP1, RGS4, RHOBTB3,
RIPOR2, RNASE2, RNF167, RNF43, RNPS1, RORA, RPA1, RPIA, RPS4Y1, S100A12, S100A2, S100A8, SCG5, SERPINE2, SERPINI1, SFN, SIX2, SLC11A1, SLC16A7, SLC25A24, SLC27A3, SLC2A4RG, SLC37A4, SLC5A6, SLC75A1,
SLC7A1, SMARCD2, SMURF2, SNX7, SORL1, SSBP2, SSX2IP, STK38, TACC3, TACSTD2, TARP, TBL1X, TGOLN2, TIPRL, TMEM123, TMEM147, TMEM158, TNFRSF11B, TPSAB1, TPSB2, TRAF5, TRAPPC3, TRH, TRIM28, TRMT5,
TSPAN12, TSPAN5, TSPO, TSPOAP1, TSPYL5, TUBA4A, TXLNA, TYMS, TYRP1, UFL1, USP14, YKT6, ZDHHC4, ZNF264, ZNF318, ZNF329, ZNF580, ZNF652, ZNF91, ZWINT

Down-regulated or lower (243):
A2M, ABCA8, ABCG2, ABHD4, ACKR1, ACTA2, ADAM10, ADGRG2, ADH1B, ADIRF, AFF1, AGTR1, AHNAK, AIM2, AKR1B10, ALDH1A1, ALDOB, ANO1, ANXA1, APOD, AQP1, AREG, ARHGEF3, ARL14, ARPP19,
ASPH, ASPN, ATF3, ATP6V1C1, BEX4, BIRC3, BST2, BTG2, BTG3, C1S, C3, C7, CADM1, CALCRL, CASP7, CCL21, CCN2, CD40, CD55, CD93, CDH1, CDKN1A, CFH, CFI, CHIC2,
CLCA4, CLDN1, CLDN7, CLIC5, CLU, COL15A1, CORO1C, CP, CRYAB, CTSC, CTTN, CXADR, CYB5A, CYP1B1, CYP4B1, DAXX, DCN, DCTN6, DEFB1, DENND1B, DEPP1, DMTF1, DNAJB4, DNAJB9, DST,
DUSP5, E2F2, EEF1A2, EFNA1, EGFL6, EGR1, EGR2, EIF2S3, EIF5, ELL2, EMC2, EMP1, ENPP2, EPCAM, ETNK1, ETS2, F2RL1, FA2H, FABP4, FGA, FGB, FGG, FHL2, FIS1, FMOD,
FOXO1, GADD45A, GCNT3, GEM, GLRX, GLUL, GMFB, GPD1L, GPNMB, GPR137B, GPRC5A, GPX3, GRB7, GSN, HLA-DRA, HMGCS1, HNMT, HOXC6, HSBP1, HSP90AA1, HSP90B1, HSPA1A, HSPA4, HSPA6, HSPB8,
HSPD1, HSPH1, ID2, ID3, IFI16, IFI27, IFI44L, IFIT1, IFIT3, IL1R1, IL32, ISG15, ITGA6, ITIH5, ITM2C, JPT1, KLF6, KRT20, KRT81, KYNU, L1CAM, LAMTOR3, LGALS4, LHFPL6, LMCD1,
LRRFIP1, LUM, LXN, MAB21L2, MAFB, MAL, MAP1LC3B, MATN2, MCL1, MFAP5, MGLL, MMP1, MRPL18, MTUS1, MUC5B, MVP, MX1, MXRA5, MYO1B, NEU1, NLGN4X, NPY1R, NUDT9, OLFM1, PALLD,
PCK1, PDGFRL, PDK4, PELI1, PIEZO2, PLAAT3, PLAT, PMAIP1, PPA1, PPP1R16B, PRNP, RAB1A, RAB9A, RALB, RARRES1, RBM5, RBMS1, RGCC, RGS5, RPS27L, RRAD, RSAD2, SASH1, SCGB2A1, SEC14L1,
SELENOP, SERPINA5, SERPING1, SFRP1, SFRP4, SHC1, SLC1A1, SLC30A1, SLPI, SP110, SPARCL1, SPINK1, SPON1, SPRED2, STOM, TAGLN2, TCF4, TCIM, TFF1, TFRC, THBD, THBS2, TIPARP, TM4SF1, TM4SF4,
TMED10, TNFSF10, TNNC1, TRAM1, TRIM22, TSC22D1, TSPAN1, TSPAN13, TSPAN3, TSPAN8, TXNL1, UBE2B, UPK1B, UTP3, WDR26, WNK1, XPO7, ZNF706

Set: DYRK1A
